Organism: Homo sapiens
Source: Harmonizome dataset LINCS L1000 CMAP CRISPR Knockout Consensus Signatures
Set type: gene perturbation
Association: gene-gene associations by differential expression of gene A following perturbation of gene B
Measurement: gene expression by L1000 assay

Increased expression (250):
PCNA LSM5 NTS LYZ S100A8 KIF20A HS2ST1 DPYSL3 CEACAM6 TMSB15A GAS1 GSAP SUB1 POSTN RARRES1 RXYLT1 KCNJ2 ALDH3A2 MDFIC TNFAIP6 MMP9 SLC39A8 DIPK1A CSTA COL3A1
COL5A2 LCN2 CNN3 SFTPA2 CXCL9 ADAMDEC1 PTGIS NIPSNAP2 CSGALNACT1 SERPINI1 CLC CSRP3 CPA3 PLBD1 CCL20 MGAM COL11A1 PBX1 PLN ASPN CEACAM5 DMBT1 EPHX1 DUT CADM1
EGFL6 KCNS3 NPR3 SPARC SCARB2 CITED2 NR2F1 ATP11B CLEC2B NCK1 CSF2RB HLA-B REEP1 MMP7 MCUB ZFP36L1 TNFSF13B NBL1 HMGB2 NUPR1 ADCY2 GALNT12 SEPHS1 PDLIM3 CADPS2
CPE SFTPB PTPRD TMEM158 BTBD3 NELL2 GINS1 ARFGAP3 MTRR CEP15 SPARCL1 COL1A2 RGCC CD38 SFTPC SPIN1 CD2 SLC16A1 TSPAN7 FRZB NPM3 SOD2 ADAM9 S100A9 H2AZ2
OLFM4 CELSR1 PRPF4 GCLC CLEC7A GZMA CCNA2 ITM2A TMT1A FCER1G YTHDF1 GTPBP8 POLE2 NDNF DEGS1 PHYH CAND1 GOLM1 HLA-A GSR CYP2B6 HS3ST1 SQLE TPD52 SFTPD
SCGB1A1 S100A12 LPAR6 RCN2 MRS2 SRSF6 ALDH3A1 KRT23 PNMA2 IDO1 PCLAF UBE2N RAB11A HOXA5 CRTAP MAP7 IMPA2 TIA1 GABRP COLEC12 UXT PPM1H CHST1 NUDT21 SRD5A1
ALDH5A1 PAPSS1 RAD51AP1 H2AZ1 FASTKD3 TDO2 MSMO1 SLC2A4RG TPSAB1 CTSH ITGAE DNAJC9 NMRK1 ENPP4 MAD2L1 DDAH1 ACOT13 TYMS HMGCS1 NKX3-1 ENC1 CAMP VCAM1 HCP5 ACAD8
POLE3 TMEM230 GALNT1 PSMB9 PPP3CB POMZP3 NQO2 HPGD HERPUD1 NDUFB6 HLA-F LTF WWOX RNASE1 SEPTIN10 UAP1 MAGEH1 BPHL HLA-DOB NCAPD2 NDUFA6 NMU CXADR MCM6 FAM171A1
CHST15 GET1 NIBAN1 ANOS1 NECAP1 ALG6 HADHA GJA1 TGFA HNMT PSMA2 KCTD12 NUSAP1 KLRB1 SLC37A4 FADS1 SOX11 C1orf115 PTPRN2 PDGFC PSMD5 CYP4B1 PIP RAD23B PDE4B
DEFA4 CDK14 MCUR1 CDKN2AIP SNRPE PRKAR2B GNAQ LAMA4 C1QA LRRC15 DHCR7 ALOX5 GBP1 SLC26A2 RRM2 AKR1B10 RTN1 PAK1IP1 DHRS3 RAB14 MATR3 MGP C3AR1 KRR1 GMCL1

Decreased expression (249):
HSPA1A, IFI27, MBOAT7, MAGEA3, IFI6, MGLL, ZNF185, SPEN, EEF1A2, NRCAM, TENT5A, IFIT1, ISG15, GULP1, BST2, CDKN1A, PLK1, MAGEA12, HSPB8, AOC1, ARPC1B, GRN, GADD45A, TFF1, HSPB1,
PHLDA2, EGR3, TNFRSF10B, CLTB, MVP, TGFBI, HSPA6, HMOX1, TRIB3, ABCB1, MAGEA1, PDLIM1, NPY1R, AHNAK, BLTP2, OXA1L, L1CAM, KLF6, CRYAB, XPO7, AREG, TNNT1, KRT14, SLC2A1, OXTR,
ZFP36L2, STMN2, DHRS2, SLC25A13, MAL, TCIM, RHOBTB3, DERA, H2BC12, ZBED2, ATF3, IL1R2, CLIC3, EGR1, SLC18A1, RHOF, IGFBP6, IFIT3, UBE2S, TAC1, ITGB1BP1, CALCOCO2, NEFH, INPP4B, TSPAN8,
MX1, HSPH1, HTATIP2, TSEN34, H2AC6, SEMA3B, S100A11, DUSP3, PLOD3, TNNC1, ADAMTS1, DNAJB1, LRRFIP1, F2RL1, GAB2, SPATA2L, CD58, IER5, PLXNB2, DST, VDAC1, FIS1, DSP, GLA, ETFB,
SERPINA3, MALT1, KLF10, TUBB2B, IGF2BP3, QPRT, ATP6AP1, LAMB3, KLK11, LPIN1, PCBD1, CST3, TOMM70, IRS2, IL13RA1, TGFBR2, IER3, GOLGA8A, MXI1, CYBA, NEFM, NFE2, RFTN1, CDH2, TSC22D1,
ANKRD28, LYST, DLK1, DDR2, MIR22HG, ECM1, DACH1, SPRED2, ABCB4, ZMYM2, MT1E, MT1G, ITSN2, EMP1, PINK1, TIPARP, FLNA, PLAT, AATF, MATN2, SLC26A3, SYNE3, CDIPT, TBX3, MAOA,
DUSP7, SIK3, BAG3, SLC30A1, ITGB4, SRPX, MEOX2, ID3, P4HA2, HSPD1, NPIPB3, TPP1, ACOT9, GSTK1, JMJD6, ZMYND8, MNT, ITPK1, NCOR2, PRRC2C, AFF1, CDH1, PRSS3, HOXB6, LAMA3,
LTBP2, HOXB7, JUNB, RREB1, SERPINA5, CAPNS1, IGF2BP2, SERTAD2, ABCA8, FOSL2, ETNPPL, DNAJC6, TRIM8, PEG10, RTN2, PRAME, USP3, DDX21, ZNHIT1, FHL2, IRF7, PITRM1, S100A14, CCR7, RHBDF1,
PHACTR1, ZFHX4, TP53I3, TLE1, SYBU, PDLIM4, POLDIP2, CCN3, PKD1P1, EHD3, FRYL, MLLT11, SETD5, PFKM, PFKP, NDRG1, GPX3, RGS2, RBM5, MTIF2, NPTX2, TAX1BP1, IRAK1, AGRN, CD81,
PGGHG, XPO6, PSAP, UBR4, DNAJB2, AKAP8L, SLC39A4, CHGB, CDV3, C2CD2, GPA33, GPRC5A, C4BPB, GSE1, RRAGC, PBX3, ZCCHC2, ATP6V1C1, OASL, GRB14, PLEC, PSCA, CDA, IFI44

Gene set: SH3BP5L
SH3-binding domain protein 5-like.  (NCBI Entrez Gene Database, 80851)
Link: https://ncbi.nlm.nih.gov/gene/80851
